Organism: Homo sapiens
Source: Enrichr library LINCS L1000 Chem Pert
Set type: genes differentially expressed after treatment with a drug or compound
Resource: https://clue.io/

Up-regulated or higher (43):
ABCA1, AKAP9, ALDH3A1, ALDOB, AMT, AMZ2, ANKRD12, APBB2, ARRB2, ASB8, B3GALT1, BNC2, BTG3, CASKIN2, CD81, CEP97, CHD3, CLN3, DAP, DRD1, DTL, EP300, ERGIC3, ERLIN1, FN1,
HEBP1, HLF, HLTF, HSPH1, ICAM3, KCND3, MBNL2, MELK, MISP, NOC2L, NPC1, POLD4, PTK2B, RPAP1, SH3BP5, SMC1A, SYNGR3, TMEM258

Down-regulated or lower (22):
ACSF2 ARHGAP33 ATXN1 AURKA BCAR3 CAPN9 CCNC COPS7B EIF5A FGA HBB HSPA13 HTR3A IFNA14 IL22RA1 KRT10 KRT31 NPR2 PGM5 PPIA TALDO1 TANC2

Gene set: CPC004 HT29 6H-pifithrin- ?-10.0
